Gene set: BML-266
Species: Homo sapiens
Database: Harmonizome dataset LINCS L1000 CMAP Chemical Perturbation Consensus Signatures
Set type: small molecule perturbation
Association: gene-small molecule associations by differential expression of gene following small molecule perturbation
Measurement: gene expression by L1000 assay

Increased expression (2):
- SUV39H1 (SUV39H1 histone lysine methyltransferase)
- CASP10 (caspase 10)

Decreased expression (4):
NSDHL, TUBB6, RECQL, MIA2
